HOXC4
Homo sapiens, CM4AI KOLF21J CRISPRi Gene Perturbation Atlas, Harmonizome

Up-regulated genes (225):
ABCG5, ABHD15, ACADSB, ACY3, ADAM18, ADGRG4, ADH1A, AFDN, AGR3, AKR1D1, ALAS2, ALG10B, ANGPTL3, ANGPTL5, ANKRD40CL, APOBEC1, APOL1, AQP4, ARHGAP40, ASIC3, AVPR1A, AWAT2, BAHCC1, BSDC1, C13orf46,
C4orf17, C8orf90, C9orf152, CABP7, CALB2, CASQ2, CATSPERT, CAVIN1, CCL5, CD28, CD5, CD52, CD79A, CDCP2, CDH18, CEMP1, CFAP157, CFAP46, CFHR5, CLDN19, CLDN5, CLEC20A, CLEC2A, CNKSR2, CNTFR,
CNTN6, COX8C, CPA3, CPLX3, CREG2, CSF1R, CSNK2A2IP, CST1, CTNNA3, CTU2, CXCL13, DLK2, DNASE1L2, DPEP2, DUSP13B, DUSP14, DYDC1, DYNAP, EIF3B, EMX2, ENGASE, ENO4, EPB42, ERAP2, ERVW-1,
FAM156A, FOXO3B, FOXR1, GAD2, GALNT2, GALR3, GDA, GGTA1, GIPC3, GJC2, GNAT1, GPR150, GPR87, HLA-G, HNF1B, HP, HTD2, HTR3C, IGIP, IL5, IL6, IZUMO3, KANSL2, KCNE4, KCNJ9,
KCNS1, KIAA1755, KIF16B, KLK3, KRT16, KRT86, LRCOL1, LRIT3, LRRC15, LURAP1L, MAGIX, MAST1, MEF2A, MORC1, MR1, MROH5, MSX1, MUSK, MYCT1, MYH4, MYL5, MYPN, MYRF, NACA2, NAGS,
NGFR, NMUR1, NPC1L1, NRSN2, NSUN3, NXF2B, NXPH4, OMD, OR10A2, OR14A16, OR2B11, OR51M1, OR52N1, OR6C4, OSGIN1, P2RX1, PATE4, PDE3A, PIGA, PIRT, PLCG1, PLD1, PLPP6, PNMA8C, POTEI,
POU2F3, PPM1D, PPP1R14C, PPP6C, PRDX2, PRM1, PROB1, PRR29, PRSS21, PSMA5, PSPN, PTP4A1, PTPN22, RAMP1, RASL10A, RASL11B, RDH8, RFPL3, RIN1, RNF112, RNF41, RPL22L1, RSPH10B, S100A1, SCN2B,
SCNN1D, SEMG1, SERPINA10, SERTM2, SFTA2, SLC18A1, SLC26A4, SLC4A1, SMIM17, SMIM35, SMOX, SMPX, SMYD1, SNX33, SOAT2, SOSTDC1, SRL, SSTR1, SSX1, SYT16, SYVN1, TAS2R46, TCP11L2, TEKT2, TGM3,
TMEM132C, TMEM132D, TMEM176B, TMPRSS11F, TNFRSF18, TPPP, TRAPPC3, TRAT1, TTC29, UBXN11, UFSP2, UNC13D, USH1G, USHBP1, USP26, UTS2B, VCF1, VPS45, XKR4, ZAR1L, ZMYND15, ZNF200, ZNF618, ZNF99, ZPLD1
